# Naive Primed Pluripotent States GSE93241 4

Organism: Homo sapiens
Source: Enrichr library RNAseq Automatic GEO Signatures Human
Set type: genes differentially expressed between conditions of a GEO RNA-seq study

Up-regulated or higher (250):
TMSB4X, PLEKHG3, NEFM, ENC1, HGSNAT, CD276, LRRN1, DPYSL3, WNT5A, KRT18, FN1, PODXL, HIVEP2, CNTNAP2, MAP7D1, NR2F2, MARCKS, DBN1, LHFPL2, ZNF503, NME4, PXDN, IGF1R, DDR1, WWC3,
ZCCHC3, JAG1, ZFTA, ZNF618, CTXN1, NCAM1, RRAGD, PRSS23, CDH2, RCOR2, COL4A5, MMP2, HAPLN1, MEX3B, CELF2, MACROH2A1, PLXNB1, PRTG, DDAH2, MFGE8, UCHL1, COL4A1, IER3, SALL1, VIM,
HIPK2, PHC2, SV2A, TNC, PLPPR3, LIMD2, SOX11, EPHA2, CAMK2D, NES, RNF43, GYPC, NKD1, KCTD15, FBLN1, ASXL1, KIF1A, MXD4, EFNB1, ACTC1, FOSL2, REEP2, CRABP2, FRMD4A, LPP,
CD99, KANK1, PLPP3, ARL4C, ZNF423, TBC1D9, GPC6, PLEKHO1, GRHL3, COL4A2, LRP2, MEX3A, LTBP1, BMP4, COL9A2, NEDD4L, P3H2, FAM171A1, PTMS, EFS, MFAP2, BACH2, AUTS2, CCN2, NUAK1,
FLNC, HES1, C11orf96, MAGED1, CBLN1, IGFBP2, SDC3, ITGA7, ZIC3, GPC4, CRABP1, CAPN2, CHD7, SMOC1, PGM1, SOX21, TGIF2, DLL1, FKBP10, TBL1X, FGFBP3, ADCY6, DCAF5, RASGRF2, SLC22A23,
FZD7, TSPAN17, FLRT2, CADM4, MCRIP1, PCYT1B, GREB1L, BMF, DACT1, C1orf198, MAP4K4, EFNA5, KLHDC10, CLU, IDH2, ROR2, TENM4, TAGLN, NREP, CKAP4, CCDC92, NFASC, PCDH19, PALLD, SPSB4,
IGF2R, AJUBA, MYL9, SALL2, SMS, C14orf132, PCBP4, CCN1, LYPD1, COL26A1, SOCS3, NNAT, WLS, CNN1, RTL6, FBN3, FGFR1, NEO1, FYN, MRC2, APLNR, MAGED4B, NOTCH2, ZHX2, IGDCC4,
EYA2, FLOT1, MN1, PPFIBP1, NT5DC2, SCUBE1, PEA15, AMOT, MACF1, CD24, AKAP13, FBN2, SVIL, PEAK1, TMEM132A, MACROH2A2, EFNB2, SLC2A3, FST, TRIO, TUBA1A, BMP7, ARHGAP35, TP53I11, CST3,
TENM3, FARP1, PTPN14, SMAD3, FZD2, ACTA1, PFKFB3, DCX, C1orf21, ZNF608, GPC3, FAT1, BOK, SPATS2L, IGDCC3, MYO10, CUX1, AMOTL1, CCND2, DPYSL2, ZNF629, PLD3, AHNAK, SEZ6L, COL2A1,
FJX1, CITED2, CXXC5, MAP1A, SATB1, ITGA5, PKDCC, PLK2, TM7SF2, CXCL14, GPC1, KRT8, SEPTIN6, TRIB2, AMOTL2, PPP1R18, COL18A1, SULF2, SERPING1, ID3, MSL1, IGFBP5, SP5, ACTA2, FADS2

Down-regulated or lower (250):
PNPO, TXNDC12, SYCP3, DCTN5, HSPA2, UQCRH, CRIP1, ICA1L, TOP1MT, OSMR, PTPN2, PROM1, TRIM61, ASRGL1, AURKAIP1, ATP5MC1, ZNF607, CKMT1A, CLPX, MARCHF11, MAEL, GCNT1, SEC23B, EEIG2, ATP8B2,
KIF17, VN1R87P, ZNF676, SENP2, TRIM60, ASH2L, FGF4, DPPA4, ZNF727, DCAF4L2, FTSJ1, ZNF534, ALPP, FEZ2, ZNF595, HYAL6P, ZNF729, CINP, SEC63, BTK, CHST2, ZNF680, ZFP57, RPL36A, TAF4B,
ZNF542P, THOC5, C1QBP, TMEM37, NLRP2, AHCYL2, MCL1, HMGB3, HYAL4, ZNF232, PARN, TGFBR3, HEATR5A, OAT, ACOT4, ZNF578, SHPK, GDPD1, FOXR2, SPTSSA, SNAP23, TMEM41B, SLIRP, SHMT1, TAF13,
WDR46, TCEA1, PSMC4, DCPH1, USP28, DAP3, CD320, NDUFA12, ZNF528, GAS7, CNOT11, ARFGEF1, BARD1, POF1B, MYBL2, ZNF492, PITPNC1, TET1, COX7B2, HSD17B6, BRWD3, GARS1, ZNF736, FCGBP, HENMT1,
NDUFAB1, DKC1, ZNF28, ALKBH1, ATAD3B, ATG3, CDCA4, CTSC, SURF6, CENPA, TBC1D23, TFB2M, ZNF878, PSME4, REEP1, ZNF788P, NIPA2, COA7, RBBP9, TGS1, AKAP1, ZNF677, PEG3, CCR8, ZNF502,
WDHD1, ZNF682, KTI12, GCM1, LYPLA1, JPT1, SLC60A2, NSMAF, ZNF257, FBXO36, ZNF85, DNAJC15, PYGB, AP1M2, KDM4C, EIF3C, ZNF844, GPCPD1, ZNF208, PYGL, RGS10, FRG1FP, ZDHHC23, GEMIN2, LSM12,
MKRN1, NOC2L, MTIF2, TCP1, SLC8B1, ZNF723, ZNF626, GCH1, KLHL18, DNAJA4, WARS1, SNRPC, ZNF501, MINDY2, ZNF586, RAD51, SPIC, GINS3, RLIM, AGL, DENR, ZNF99, TIMM8A, RMND1, NANOGP1,
HPRT1, MRPS23, CCNE1, ZFP42, ZNF253, TUFM, SLC25A33, BRDT, CNR2, CD53, PQBP1, NRBF2, RNF17, HDAC8, AHSA1, KLF17, PGM2, MTHFD1, LRRC47, ZNF571, MRS2, NEFH, MRPL20, TUBA1C, ZNF880,
RCBTB1, NIP7, YIPF4, PSMA6, ZNF486, TALDO1, ZNF552, ZNF737, EXOC3L1, IPMK, HNRNPF, YPEL2, CTD-2554C21.2, SAMHD1, AFG3L2, SNX5, DPPA5, ZNF93, SLC25A16, MTHFD2, RPL13AP5, ZNF875, EHHADH, CEBPZOS, NCBP2,
CORO1A, DLG3, MRPL18, RP11-366M4.11, AK4, USP13, SLC19A3, CHCHD4, TIGAR, ZNF559, FLAD1, ZNF600, PRDX1, CREBL2, ZNF560, GLUD1, RAB15, NDUFAF7, ZNF829, DCAF4, MRPL17, PNP, ZNF826P, TEAD4, CTH

Study: GSE93241
